Organism: Homo sapiens
Source: Harmonizome dataset LINCS L1000 CMAP CRISPR Knockout Consensus Signatures
Set type: gene perturbation
Association: gene-gene associations by differential expression of gene A following perturbation of gene B
Measurement: gene expression by L1000 assay

Increased expression (249):
SPRED2, TNNC1, ATP6V1D, IL32, XIC, GPRC5A, FABP7, IKBKE, MVP, DHRS2, MICAL2, MYBPC1, WDR7, PAK1, RELB, AIM2, CXCL13, AP1S2, CCL18, ANXA3, MBOAT7, TREM1, EIF2S3, ADGRE1, TTN,
SLC16A1, MAGEA4, SPRR3, GBP2, TGM2, PLAUR, SCEL, CADM1, RNF167, LPP, KPNA4, KRT6A, HSPA8, KYNU, AKR1B10, LTA4H, SLC6A14, ZYX, GYS1, SLC2A1, SNRPB, MAGEA3, COG5, HSPD1, SLC2A5,
KLF9, SOCS2, SPRR1B, TP53I3, ADGRE5, FKBP1A, WARS1, FOXG1, PSMF1, ZDHHC6, ITGA3, KRT81, SFTPA2, CDA, IPO7, PFKP, NCF2, S100A2, AHCYL2, GNAS, TNS3, CCL20, KIFAP3, CTSS, TNFAIP3,
SULT1C2, VWA8, SPTSSA, ALOX5AP, CAPNS1, ARPP19, CXCL10, NAMPT, IQGAP1, CUX1, RHCG, TNFRSF10B, FOSL2, EXOC5, CSRP1, PI3, C1RL, PDZD2, LIF, MYOF, CEACAM1, IL1RN, MXI1, RSL1D1, AK4,
CLTB, RAB11FIP1, LGALS3BP, SVIL, NARS1, ACTN1, TSC22D1, UGP2, PACSIN2, IFITM3, MMP12, GABRA5, TMPRSS11E, STON1, ARHGEF3, GOT2, PIK3CD, CCT4, ETHE1, BCL6, ANKRD28, GNA13, SERPINB8, CAPRIN1, IL1R2,
ROBO1, FSTL3, SH3GL2, GPI, HACD1, ELMO1, FASTKD1, MAVS, ATP6V1F, GCH1, LAMC2, BMP2, BSG, P4HA2, FLNA, ME2, CXCL8, OSBPL10, ALDH6A1, NMD3, SMCO4, BPIFA1, RALB, CD1B, SND1,
FXYD6, CSRP3, HSPH1, ASCL1, FERMT1, GDI2, DKK1, CREB3L2, BMAL2, FGFBP1, CNOT4, NKX2-1, DCBLD2, CNTN1, ABCG2, AP1S1, ACTR10, HSP90AA1, NFKBIA, LAIR2, PGC, HAL, PHB1, UBE2H, IFI30,
SFTPB, NIBAN1, TAGLN2, CD163, MYL2, PRKCH, SIK1, SPRR1A, TIMM9, CIAO2B, CCK, TARBP1, MYOZ2, SMC1A, GM2A, WDR1, PKM, AQP4, ODAM, KRT13, KRT17, WIF1, PSTPIP1, TNIP1, PHF11,
IDH3A, SLC2A3, BAG2, CDKN1A, POPDC3, JUNB, DIO2, ID3, P2RY14, IER3, SH3GL3, ZKSCAN1, NCOA4, SPRR2B, CYB5B, ZNF277, MUC5B, ENSA, PALLD, PRMT1, SERPINB1, ADAM19, AFTPH, SUCLA2, DSC2,
TMOD3, GHITM, GET3, COQ8A, MYL6B, EIF2S2, NOD2, AP2B1, ARFIP2, SLN, DTNA, MTIF2, SEPTIN9, ACTG2, CASP8, RPL14, PIK3C2A, ARF3, COPA, USP9X, BECN1, GDE1, APOBEC3A, PARP4

Decreased expression (250):
SSBP2, PROM1, RPS4Y1, CXCL14, ADIRF, MMP1, OLFM4, LSM5, RNASE1, MAP7, SCGB1D2, HOXC6, ANPEP, PLAAT3, KDM5D, KRT19, SCGB2A2, APOD, FRZB, TFPI2, GNG11, DEGS1, CYP1B1, AEBP1, JCHAIN,
FST, PDGFRA, NID2, DDX3Y, ASRGL1, NPEPL1, CEBPA, VTCN1, SDC1, DCLK1, METRN, PLAAT4, SPON2, TACSTD2, LEPR, SPINK2, SCUBE2, BHLHE41, KAZN, AHR, HS2ST1, COMP, SAMSN1, TOX3, HIP1R,
FCGBP, HMGN5, CD36, IGFBP2, CCN2, HERPUD1, GAS1, ARHGAP29, G0S2, SLC3A1, EIF1AY, GREM1, SELENBP1, RAMP1, VCAM1, MX1, HBB, COL3A1, AKR7A2, FBLN2, TMT1A, AZGP1, PMP22, DPP4, ATP5ME,
AKR7A3, LY6E, ISYNA1, ECM2, LGALS13, CRIP2, COBLL1, LAMP5, S100A4, FARP1, PDCD4, RAB40B, CD320, PTPN13, NPY, GLOD4, BGN, TSPAN12, LYZ, REG1A, CCL2, DCN, NEFH, PTGS2, BLNK,
HTRA1, IRF7, NPY1R, PTP4A2, TPPP3, COL14A1, SCGB2A1, IFI6, LGR5, MATN2, ARHGDIB, MXRA8, AKR1C3, LIMCH1, DKFZP586I1420, PLK1, BAD, TMPRSS4, BASP1, TFF3, CLEC3B, CRABP2, GUSB, TCF7, SEPTIN10,
CDH11, NT5E, IGFBP5, STAB1, ZNF423, SPARC, ZDHHC11, TNFAIP6, CLC, PUF60, HS3ST1, ZNF329, PRKAR2B, NPM3, NMU, ANGPTL2, COL6A3, FAM13A, SYNE2, NNMT, GBA3, NOTCH1, MTCL1, TMSB15A, RTN2,
LGR4, INSIG1, MACROD1, TEX30, SH3BGRL, COL6A2, HEPH, EFHD1, CSTA, ESR1, RAI2, SRPX, MICALL2, EFNB2, TXLNA, RET, EFEMP2, RECK, ITM2A, PIR, LUM, RGS16, MMP3, ZBTB18, KCNH2,
AKR1C1, PRG2, PID1, PGRMC2, NVL, HES1, SPAG16, HSD17B2, COL1A1, PSCA, ELF3, TOB1, CRY1, PDE9A, ICAM2, SYBU, SDC2, IFIT1, ALDH4A1, HEBP2, HMGB3, LTBP2, SLC39A8, CTSF, LPAR1,
MFAP3L, DNALI1, ABCA2, TYROBP, PCDH9, CASP10, ENG, EPCAM, TFPI, CTSG, RAPGEF5, GNAI1, FCGR2B, NTRK2, RTN3, TXNIP, PLAT, SLC29A1, DDAH1, BSCL2, POU2AF1, MXRA5, NUP54, S100A8, HADHA,
SKIC2, GRB14, DHFR, WLS, CXCL12, AGTR1, PDGFRL, CIDEA, CLU, TMEM47, SAP30, REG1B, ACKR3, MST1, ADGRG6, FAM171A1, CHN2, DTX4, TGFBR3, JAG2, HOXC4, BMI1, SRGN, SLCO3A1, CPB1

Gene list: REPS2
RALBP1 associated Eps domain containing 2. The product of this gene is part of a protein complex that regulates the endocytosis of growth factor receptors. The encoded protein directly interacts with a GTPase activating protein that functions downstream of the small G protein Ral. Its expression can negatively affect receptor internalization and inhibit growth factor signaling. Multiple transcript variants encoding different isoforms have been found for this gene. [provided by RefSeq, Jul 2008] (NCBI Entrez Gene Database, 9185)
Link: https://ncbi.nlm.nih.gov/gene/9185
